Organism: Homo sapiens
Source: Enrichr library LINCS L1000 Chem Pert
Set type: genes differentially expressed after treatment with a drug or compound
Resource: https://clue.io/

Up-regulated or higher (40):
- CREB1 (cAMP responsive element binding protein 1)
- DDX3Y (DEAD-box helicase 3 Y-linked)
- EIF1AY (eukaryotic translation initiation factor 1A Y-linked)
- TLE1 (TLE family member 1, transcriptional corepressor)
- KIF1B (kinesin family member 1B)
- PDXK (pyridoxal kinase)
- ABAT (4-aminobutyrate aminotransferase)
- ABHD4 (abhydrolase domain containing 4, N-acyl phospholipase B)
- ID3 (inhibitor of DNA binding 3)
- OXTR (oxytocin receptor)
- TES (testin LIM domain protein)
- CHI3L1 (chitinase 3 like 1)
- CYP1B1 (cytochrome P450 family 1 subfamily B member 1)
- CDKN1C (cyclin dependent kinase inhibitor 1C)
- PTGDS (prostaglandin D2 synthase)
- KRT13 (keratin 13)
- CEMIP (cell migration inducing hyaluronidase 1)
- SORBS2 (sorbin and SH3 domain containing 2)
- CROT (carnitine O-octanoyltransferase)
- IL17RB (interleukin 17 receptor B)
- FUCA1 (alpha-L-fucosidase 1)
- PTN (pleiotrophin)
- RBP1 (retinol binding protein 1)
- KDM5D (lysine demethylase 5D)
- RHOBTB3 (Rho related BTB domain containing 3)
- GUSBP11 (GUSB pseudogene 11)
- FGFR3 (fibroblast growth factor receptor 3)
- PEG10 (paternally expressed 10)
- SYBU (syntabulin)
- FLRT2 (fibronectin leucine rich transmembrane protein 2)
- NEDD9 (neural precursor cell expressed, developmentally down-regulated 9)
- RPS6KA2 (ribosomal protein S6 kinase A2)
- CDKN1B (cyclin dependent kinase inhibitor 1B)
- TSC22D3 (TSC22 domain family member 3)
- NAV2 (neuron navigator 2)
- UBE3B (ubiquitin protein ligase E3B)
- ACKR3 (atypical chemokine receptor 3)
- IRS2 (insulin receptor substrate 2)
- LPL (lipoprotein lipase)
- SYT11 (synaptotagmin 11)

Down-regulated or lower (55):
- JAG1 (jagged canonical Notch ligand 1)
- CBLB (Cbl proto-oncogene B)
- CDCP1 (CUB domain containing protein 1)
- DUSP5 (dual specificity phosphatase 5)
- TGFA (transforming growth factor alpha)
- SERPINB2 (serpin family B member 2)
- TNFAIP6 (TNF alpha induced protein 6)
- INHBA (inhibin subunit beta A)
- ICAM1 (intercellular adhesion molecule 1)
- CXCL5 (C-X-C motif chemokine ligand 5)
- EIF5A (eukaryotic translation initiation factor 5A)
- DUSP6 (dual specificity phosphatase 6)
- DUSP4 (dual specificity phosphatase 4)
- IL1B (interleukin 1 beta)
- STC1 (stanniocalcin 1)
- FOSL1 (FOS like 1, AP-1 transcription factor subunit)
- RAB25 (RAB25, member RAS oncogene family)
- COL6A2 (collagen type VI alpha 2 chain)
- ARHGAP29 (Rho GTPase activating protein 29)
- RGS10 (regulator of G protein signaling 10)
- VNN1 (vanin 1)
- HMGA2 (high mobility group AT-hook 2)
- PNP (purine nucleoside phosphorylase)
- CXCL3 (C-X-C motif chemokine ligand 3)
- TFPI2 (tissue factor pathway inhibitor 2)
- MMP1 (matrix metallopeptidase 1)
- UAP1 (UDP-N-acetylglucosamine pyrophosphorylase 1)
- XIST (X inactive specific transcript)
- BCL2A1 (BCL2 related protein A1)
- CLDN18 (claudin 18)
- BMP2 (bone morphogenetic protein 2)
- CITED2 (Cbp/p300 interacting transactivator with ED-rich tail 2)
- TLR4 (toll like receptor 4)
- IER3 (immediate early response 3)
- SDC4 (syndecan 4)
- ANXA10 (annexin A10)
- CYB5R2 (cytochrome b5 reductase 2)
- PTGS2 (prostaglandin-endoperoxide synthase 2)
- PLK2 (polo like kinase 2)
- MAFF (MAF bZIP transcription factor F)
- CHIC2 (cysteine rich hydrophobic domain 2)
- CXCL8 (C-X-C motif chemokine ligand 8)
- EREG (epiregulin)
- VCAN (versican)
- MYC (MYC proto-oncogene, bHLH transcription factor)
- CA2 (carbonic anhydrase 2)
- ANGPTL4 (angiopoietin like 4)
- THBS2 (thrombospondin 2)
- PPIF (peptidylprolyl isomerase F)
- PHLDA2 (pleckstrin homology like domain family A member 2)
- MAP2K3 (mitogen-activated protein kinase kinase 3)
- TMEM158 (transmembrane protein 158)
- IL1R2 (interleukin 1 receptor type 2)
- PHLDA1 (pleckstrin homology like domain family A member 1)
- ESR1 (estrogen receptor 1)

Set: LJP006 HME1 3H-afatinib-0.12
